Gene list: LJP006 HS578T 24H-BI-2536-0.37
Species: Homo sapiens
Database: Enrichr library LINCS L1000 Chem Pert
Set type: genes differentially expressed after treatment with a drug or compound
Resource: https://clue.io/

Up-regulated or higher (97):
- AKAP8L (A-kinase anchoring protein 8 like)
- APOE (apolipoprotein E)
- ASCL1 (achaete-scute family bHLH transcription factor 1)
- ASS1 (argininosuccinate synthase 1)
- ATF3 (activating transcription factor 3)
- ATP2A3 (ATPase sarcoplasmic/endoplasmic reticulum Ca2+ transporting 3)
- ATRX (ATRX chromatin remodeler)
- BNIP3 (BCL2 interacting protein 3)
- CA2 (carbonic anhydrase 2)
- CACNA2D2 (calcium voltage-gated channel auxiliary subunit alpha2delta 2)
- CADM1 (cell adhesion molecule 1)
- CALM1 (calmodulin 1)
- CCDC85B (coiled-coil domain containing 85B)
- CCNG2 (cyclin G2)
- CDC42BPA (CDC42 binding protein kinase alpha)
- CDKN1A (cyclin dependent kinase inhibitor 1A)
- CENPE (centromere protein E)
- CERK (ceramide kinase)
- CGA (glycoprotein hormones, alpha polypeptide)
- CKS2 (CDC28 protein kinase regulatory subunit 2)
- CLGN (calmegin)
- COL2A1 (collagen type II alpha 1 chain)
- COL4A5 (collagen type IV alpha 5 chain)
- DLGAP5 (DLG associated protein 5)
- DMTF1 (cyclin D binding myb like transcription factor 1)
- DNAJC6 (DnaJ heat shock protein family (Hsp40) member C6)
- EEF1A2 (eukaryotic translation elongation factor 1 alpha 2)
- EGR1 (early growth response 1)
- FGA (fibrinogen alpha chain)
- FGFR3 (fibroblast growth factor receptor 3)
- FTH1 (ferritin heavy chain 1)
- GMPR (guanosine monophosphate reductase)
- GPM6B (glycoprotein M6B)
- GPX2 (glutathione peroxidase 2)
- H1-2 (H1.2 linker histone, cluster member)
- H2AC6 (H2A clustered histone 6)
- H2BC12 (H2B clustered histone 12)
- H2BC12L (H2B clustered histone 12 like)
- H2BC5 (H2B clustered histone 5)
- H2BC7 (H2B clustered histone 7)
- HK2 (hexokinase 2)
- HMG20B (high mobility group 20B)
- HSPA6 (heat shock protein family A (Hsp70) member 6)
- IFI6 (interferon alpha inducible protein 6)
- ISYNA1 (inositol-3-phosphate synthase 1)
- ITPR3 (inositol 1,4,5-trisphosphate receptor type 3)
- KCNK3 (potassium two pore domain channel subfamily K member 3)
- KDM4B (lysine demethylase 4B)
- KDM5B (lysine demethylase 5B)
- LEF1 (lymphoid enhancer binding factor 1)
- LUM (lumican)
- MAN1A1 (mannosidase alpha class 1A member 1)
- MFAP3L (microfibril associated protein 3 like)
- MMD (monocyte to macrophage differentiation associated)
- MYB (MYB proto-oncogene, transcription factor)
- NDNF (neuron derived neurotrophic factor)
- NDRG1 (N-myc downstream regulated 1)
- NELL2 (neural EGFL like 2)
- NOL3 (nucleolar protein 3)
- NQO1 (NAD(P)H quinone dehydrogenase 1)
- NR4A1 (nuclear receptor subfamily 4 group A member 1)
- NR4A2 (nuclear receptor subfamily 4 group A member 2)
- NUSAP1 (nucleolar and spindle associated protein 1)
- ODC1 (ornithine decarboxylase 1)
- OLFM1 (olfactomedin 1)
- ORM1 (orosomucoid 1)
- PIK3R3 (phosphoinositide-3-kinase regulatory subunit 3)
- PIP5K1B (phosphatidylinositol-4-phosphate 5-kinase type 1 beta)
- PLK1 (polo like kinase 1)
- PRKCZ (protein kinase C zeta)
- PSMD10 (proteasome 26S subunit, non-ATPase 10)
- PTPN6 (protein tyrosine phosphatase non-receptor type 6)
- RBM25 (RNA binding motif protein 25)
- RBP1 (retinol binding protein 1)
- RBP4 (retinol binding protein 4)
- ROBO1 (roundabout guidance receptor 1)
- RPS6KA1 (ribosomal protein S6 kinase A1)
- RSRP1 (arginine and serine rich protein 1)
- SAP130 (Sin3A associated protein 130)
- SAT1 (spermidine/spermine N1-acetyltransferase 1)
- SSX1 (SSX family member 1)
- STAT3 (signal transducer and activator of transcription 3)
- SULT1A1 (sulfotransferase family 1A member 1)
- TBC1D8 (TBC1 domain family member 8)
- TFRC (transferrin receptor)
- THOC2 (THO complex subunit 2)
- TMEM187 (transmembrane protein 187)
- TOB1 (transducer of ERBB2, 1)
- TOP1 (DNA topoisomerase I)
- TOP2A (DNA topoisomerase II alpha)
- TPSAB1 (tryptase alpha/beta 1)
- TPSB2 (tryptase beta 2)
- TSPAN13 (tetraspanin 13)
- TSPAN7 (tetraspanin 7)
- TXNDC9 (thioredoxin domain containing 9)
- UBXN4 (UBX domain protein 4)
- WIPI1 (WD repeat domain, phosphoinositide interacting 1)

Down-regulated or lower (115):
- RBPMS (RNA binding protein, mRNA processing factor)
- NES (nestin)
- NNT (nicotinamide nucleotide transhydrogenase)
- S100A2 (S100 calcium binding protein A2)
- BASP1 (brain abundant membrane attached signal protein 1)
- ACTA2 (actin alpha 2, smooth muscle)
- SLC4A4 (solute carrier family 4 member 4)
- ITGA5 (integrin subunit alpha 5)
- FAIM (Fas apoptotic inhibitory molecule)
- SULF1 (sulfatase 1)
- TAGLN2 (transgelin 2)
- SORBS2 (sorbin and SH3 domain containing 2)
- AMIGO2 (adhesion molecule with Ig like domain 2)
- HOXB7 (homeobox B7)
- S100A10 (S100 calcium binding protein A10)
- IGL (immunoglobulin lambda locus)
- SUCLG2 (succinate-CoA ligase GDP-forming subunit beta)
- CRYBG1 (crystallin beta-gamma domain containing 1)
- S100A11 (S100 calcium binding protein A11)
- MLLT11 (MLLT11 transcription factor 7 cofactor)
- PDGFC (platelet derived growth factor C)
- WWTR1 (WW domain containing transcription regulator 1)
- MXRA7 (matrix remodeling associated 7)
- IFITM3 (interferon induced transmembrane protein 3)
- PLAT (plasminogen activator, tissue type)
- CRYAB (crystallin alpha B)
- GBP2 (guanylate binding protein 2)
- TRIP6 (thyroid hormone receptor interactor 6)
- SOX11 (SRY-box transcription factor 11)
- EFS (embryonal Fyn-associated substrate)
- KRT18 (keratin 18)
- CDC42EP1 (CDC42 effector protein 1)
- CREB1 (cAMP responsive element binding protein 1)
- MET (MET proto-oncogene, receptor tyrosine kinase)
- RAD51C (RAD51 paralog C)
- CXCL12 (C-X-C motif chemokine ligand 12)
- PLAAT3 (phospholipase A and acyltransferase 3)
- TGFB1I1 (transforming growth factor beta 1 induced transcript 1)
- MFAP2 (microfibril associated protein 2)
- KRT7 (keratin 7)
- OLFML3 (olfactomedin like 3)
- ACTN1 (actinin alpha 1)
- ABLIM1 (actin binding LIM protein 1)
- YAP1 (Yes1 associated transcriptional regulator)
- PSPH (phosphoserine phosphatase)
- SLC7A1 (solute carrier family 7 member 1)
- ARID5B (AT-rich interaction domain 5B)
- IFITM2 (interferon induced transmembrane protein 2)
- PLAAT4 (phospholipase A and acyltransferase 4)
- MCM5 (minichromosome maintenance complex component 5)
- TP53 (tumor protein p53)
- CNN1 (calponin 1)
- IGLJ3 (immunoglobulin lambda joining 3)
- ALDH1A3 (aldehyde dehydrogenase 1 family member A3)
- LRIG1 (leucine rich repeats and immunoglobulin like domains 1)
- RFTN1 (raftlin, lipid raft linker 1)
- ACTG2 (actin gamma 2, smooth muscle)
- CSRP1 (cysteine and glycine rich protein 1)
- EDN1 (endothelin 1)
- PSMB9 (proteasome 20S subunit beta 9)
- SYNM (synemin)
- ATP6V0E2 (ATPase H+ transporting V0 subunit e2)
- LSM5 (LSM5 homolog, U6 small nuclear RNA and mRNA degradation associated)
- MCM2 (minichromosome maintenance complex component 2)
- KLF6 (KLF transcription factor 6)
- IFRD2 (interferon related developmental regulator 2)
- RAI14 (retinoic acid induced 14)
- PNMA2 (PNMA family member 2)
- PXDC1 (PX domain containing 1)
- FAS (Fas cell surface death receptor)
- CCN1 (cellular communication network factor 1)
- JADE2 (jade family PHD finger 2)
- RRM1 (ribonucleotide reductase catalytic subunit M1)
- TACSTD2 (tumor associated calcium signal transducer 2)
- MAFB (MAF bZIP transcription factor B)
- TAGLN (transgelin)
- ZDHHC6 (zDHHC palmitoyltransferase 6)
- APOD (apolipoprotein D)
- PARP2 (poly(ADP-ribose) polymerase 2)
- MPZL2 (myelin protein zero like 2)
- FOSL1 (FOS like 1, AP-1 transcription factor subunit)
- TLCD3A (TLC domain containing 3A)
- DPYSL3 (dihydropyrimidinase like 3)
- TPM2 (tropomyosin 2)
- ANXA1 (annexin A1)
- POSTN (periostin)
- MGP (matrix Gla protein)
- IGF1R (insulin like growth factor 1 receptor)
- WNT5A (Wnt family member 5A)
- LY6D (lymphocyte antigen 6 family member D)
- CCL2 (C-C motif chemokine ligand 2)
- PTGIS (prostaglandin I2 synthase)
- NDRG2 (NDRG family member 2)
- NIBAN1 (niban apoptosis regulator 1)
- MMP7 (matrix metallopeptidase 7)
- HOPX (HOP homeobox)
- CBR3 (carbonyl reductase 3)
- PDLIM2 (PDZ and LIM domain 2)
- GLIPR1 (GLI pathogenesis related 1)
- SORBS3 (sorbin and SH3 domain containing 3)
- PSMB8 (proteasome 20S subunit beta 8)
- HIRA (histone cell cycle regulator)
- EMP1 (epithelial membrane protein 1)
- TARP (TCR gamma alternate reading frame protein)
- PLP2 (proteolipid protein 2)
- PEX11A (peroxisomal biogenesis factor 11 alpha)
- DMD (dystrophin)
- UMPS (uridine monophosphate synthetase)
- MYOF (myoferlin)
- THBS2 (thrombospondin 2)
- HOXB2 (homeobox B2)
- GBP1 (guanylate binding protein 1)
- IGFBP7 (insulin like growth factor binding protein 7)
- MCM3 (minichromosome maintenance complex component 3)
- IGFBP3 (insulin like growth factor binding protein 3)
